# Squamous cell carcinoma of mouth C0585362 human GSE3524 sample 295

Organism: Homo sapiens
Source: Enrichr library Disease Perturbations from GEO
Set type: genes differentially expressed in disease samples or models against controls
Resource: http://www.ncbi.nlm.nih.gov/geo/

Up-regulated or higher (376):
PTPN22, IL13RA2, ASPN, CA2, CP, GPC3, KRT24, HELLS, CYBRD1, SHANK2, MS4A4A, CFI, CHODL, PTHLH, MEF2C, SLC2A5, HOXA1, PDPN, RASSF4, TKTL1, PPM1H, NLGN4X, PTGS2, ASS1, CDKAL1,
RTEL1, UPK1B, UBA6, CALB1, TAP1, GMFG, TGFBI, CORO1A, GAGE12I, PIP, CCL18, DOCK10, LGALS1, CD74, PLAAT4, TNNI2, RHOBTB1, IGF1, UGT8, MB, TSC22D3, CXCL11, COL11A1, MAGEA10, GAP43,
EDN2, XIST, SCN9A, SERPINA3, COL10A1, SYCP2, GAD1, HSPB3, PTPRB, AIM2, COL5A2, SFRP4, MSR1, LOC100133583, MUC7, CES1, UCHL1, PCOLCE, HOXA7, MAGEC1, SDC2, SPANXB1, EGFL6, PDP1, RARRES2,
RNFT2, GZMH, MYL9, FOLH1B, HMGA2, AMIGO2, SLC7A11, TNFSF11, PALS2, FADD, FHOD3, GAGE3, CDCA8, CSF3, MPPED2, IGLL3P, TCN1, LGR5, GZMA, NUAK1, CCN6, LYZ, ISLR, CXCL10, ELP5,
IL1A, GALNT14, MCTP1, MMP7, KLHL12, GOLM1, CXCL8, NTS, SPANXC, TSPAN1, BIRC2, SYNGR3, TTC12, SLC6A14, CXCL3, ANXA10, GPLD1, KIT, SPP1, CTAG2, CTAG1A, BATF, IGL, HOXA9, LTF,
CDH2, BIRC3, CCL5, ACKR4, GLDC, IL27RA, SERPINH1, SLC6A2, FOXL2, COL4A6, RSAD2, CDKN2A, SAMD9, FAP, KRT19, ARL14, FGF13, GAGE12C, CFH, IGLV@, GZMK, ZDHHC4, COLEC11, BAX, ADAM8,
TLR2, GPR171, HSD17B1, SLC22A3, PTPRD, MAGEA4, LCP2, STAG3, FABP6, ADAM28, DYRK2, GREB1, MAGEA1, LAP3, CR2, GBP1, FABP4, ANGPT1, NCAM1, LTBP1, UGT2B15, ALDH8A1, SNX10, PDZRN4, MAP3K13,
PADI3, MAGEA9B, CLIC2, APOE, IGKV1OR2-108, APOL1, POU4F1, LOX, GAGE8, SAA2, PTPN20, NUDT11, PAX6, CXCL9, ADA, MMP13, FYB1, RBP1, TRBC1, CYAT1, PI3, FOS, ANOS1, OLFML3, AIF1,
ALCAM, PRDM13, KYNU, LHX2, TPM2, TNNT1, ACE2, FADS3, BIK, TARP, IGHG1, MMP28, SERPINA1, ODAM, IGF2BP3, ALDH1A1, ERAP2, CHI3L1, FLT3LG, ZNF365, PRR16, CSRP3, IDO1, CELP, MAGEA11,
ISG15, RADX, MLIP, KLRC1, NELL2, MMP17, DOCK2, STATH, GRIA3, CCL20, LYN, BST2, BCHE, MIS18BP1, HACD1, HLA-DMA, MAGEA6, HLA-DQA1, JMJD1C, GAGE12E, PAMR1, AKIP1, APOBEC3F, EPCAM, LCN2,
MYOT, AKT3, AGR2, CPVL, OLFM4, IGKC, MYH1, MAGEA3, C3, FOLH1, PLAAT3, H2BC9, LPL, CFHR1, HLA-DRB3, HLA-DRB5, FCGBP, TENT5A, MECOM, HEY1, VNN1, DDX60, HLA-DPA1, HLA-DRB4, UGT2B17,
P3H4, HLA-DRA, MDK, ISG20, IGLV2-23, ADGRL3, STC2, EGR2, COL5A1, UBD, SLCO1B3, STAR, ICAM1, PYGB, THSD1P1, IL15, TWSG1, TSPY4, RTP4, IFI44L, GABRP, SLC15A3, KHDC1L, TMEM176B, SERPINF1,
BRD3OS, CEL, LUM, DRC9, C1S, TCIRG1, IRAK3, CYP4F11, MUC4, IFI35, FBN1, SNCAIP, RCN3, MMP12, DMRT1, OLFM1, CXCL13, NNMT, S100P, SOSTDC1, TFEC, INHBA, FAR2, IGFBP2, IGLV1-44,
MGP, LOXL1, BHLHE41, DCN, MUC1, MYBL1, RYR2, C1QA, IQGAP2, SERPINB4, HLA-DRB1, MAGEA2B, MME, RARRES1, JCHAIN, WARS1, PLAC1, NRBF2, LYPD1, GNLY, PINLYP, CXCL1, GGT1, LRFN4, MYBPC1,
KIZ, MYL1, DUSP6, SERPING1, FOXD1, MFAP2, TFPI2, CLCA4, FMO3, IGLC7, AKR1C3, EMILIN1, DPP4, TTN, CCNA1, APOBEC3B, PML, ANKRD13C-DT, IL36G, TLR7, IRAG2, GALNT6, HLA-DQB1, VCAM1, SERPINI1,
RGS1

Down-regulated or lower (224):
NBEAL2, TPPP3, ALOX12, EPS8L1, TIAM1, LCOR, KRT31, PPL, VPS37A, SERPINB1, BSPRY, COX7A1, TBC1D3H, TSPYL2, PPP1R3C, RAPGEFL1, IL36RN, GALNT12, ACP3, ZNF185, TGM5, DDAH2, SLC19A2, IL1R2, EVPL,
ZNF214, PTK6, CRIP1, KRT4, P2RY2, KLF8, SPINK5, ACSM3, CRNN, SNRK, C1orf116, PLA2G3, CYP4B1, LORICRIN, SRF, NDEL1, ENDOU, CRCT1, PEG3, ZNF234, LGALSL, EPHA2, ISL1, ARG1, SMAD3,
KRT84, CDA, CYP2C18, GUSBP3, TYRP1, TGM3, GAS7, SERPINB2, HLF, DNASE1L3, MYLK, CRYBG2, PLEKHM1, PP14571, NFASC, MGLL, KLK11, LYPD3, FCER1A, GPR37, CYP26B1, ELL3, SLC6A1, LY6G6C, RAB9BP1,
SLC6A4, DUOX1, CAMSAP1, DUSP7, CXCR2, CDCP1, PLP1, POF1B, BCL3, CWH43, F3, ALDH3A1, LY6D, CENPT, SFRP1, POU2F3, ANXA1, ZNF273, FMO2, ATG16L1, HSPA6, DCT, CD1D, PID1, ALOX12B,
CDHR1, ELOVL4, SLURP1, TCHH, ZBED2, BLNK, S100A3, CES2, PACRG, PTPRE, WDR62, DSC2, TXN, CYP3A4, HBEGF, TNNT2, EREG, KRT13, SLC16A6, CEACAM7, KRT2, CORIN, SLC27A6, TTC9, PRSS3,
GPRC5A, MNT, EPS8L2, GDPD3, CRISP3, MAP3K6, MT4, NPR3, CFAP68, ZNF529, RRAGD, AHNAK, RRAD, DSG1, TBX3, IL33R, AQP3, PAX9, SULT2B1, SCEL, CEACAM6, DEFB4A, EPB41L3, ACKR1, SCNN1B,
FLG, HSPA1B, MAST4, PELI1, KRT76, SERPINB7, CLN8, SVEP1, RHCG, KRT85, ID4, NOTCH2NLA, IL6R, COBL, IVL, KRT36, TGM1, EMP1, CYP4F12, HOPX, CXCL5, DIO2, HPGD, ARK2N, CDSN,
HSPB8, ZNF329, KRT1, PTGER4, KDM6B, CRY1, SPRR3, GPR85, MAB21L4, GHR, NUCB2, CLDN17, CCL2, TAC1, SASH1, EZR, CYP3A7, MAT2A, ZSCAN18, PDLIM2, ABCA8, KLK12, TUBB2A, NEBL, MAL,
ZNF254, FOSL1, EBLN2, PRSS2, EPHX3, FGFBP1, SPRR1A, LAMB4, MAOB, MALL, CLIC3, NPIPB3, ECM1, ABLIM1, CYP3A5, SCNN1A, WIF1, RORA, MIR22HG, GPX3, GFOD2, PTN, PRSS1, ENTREP1

Study: GSE3524
